Gene set: MGS1399 Murine muscle 4d post treatment TLR4 agonist Alum v control PBS treated GSE43373
Species: Mus musculus
Database: Enrichr library SysMyo Muscle Gene Sets
Study: GSE43373
Set type: genes differentially expressed in disease samples or models against controls
Resource: http://sys-myo.rhcloud.com/

Up-regulated or higher (126):
- Rheb (Ras homolog enriched in brain)
- Pde7a (phosphodiesterase 7A)
- Mllt3 (myeloid/lymphoid or mixed-lineage leukemia; translocated to, 3)
- Cnep1r1 (CTD nuclear envelope phosphatase 1 regulatory subunit 1)
- Gpcpd1 (glycerophosphocholine phosphodiesterase 1)
- Pias2 (protein inhibitor of activated STAT 2)
- Kcnj12 (potassium inwardly-rectifying channel, subfamily J, member 12)
- Nol8 (nucleolar protein 8)
- Klhl7 (kelch-like 7)
- Arid4a (AT-rich interaction domain 4A)
- Tgfbr1 (transforming growth factor, beta receptor I)
- Usp25 (ubiquitin specific peptidase 25)
- Nr3c1 (nuclear receptor subfamily 3, group C, member 1)
- Mss51 (MSS51 mitochondrial translational activator)
- Slc25a16 (solute carrier family 25 (mitochondrial carrier, Graves disease autoantigen), member 16)
- Nudcd2 (NudC domain containing 2)
- Qser1 (glutamine and serine rich 1)
- Usp45 (ubiquitin specific petidase 45)
- Gtf2a2 (general transcription factor II A, 2)
- Lrif1 (ligand dependent nuclear receptor interacting factor 1)
- Ccl9 (C-C motif chemokine ligand 9)
- Zfp51 (zinc finger protein 51)
- Mettl21e (methyltransferase like 21E)
- Fbp2 (fructose bisphosphatase 2)
- Rnft1 (ring finger protein, transmembrane 1)
- Fam174a (family with sequence similarity 174, member A)
- Rpl5 (ribosomal protein L5)
- Eif2s1 (eukaryotic translation initiation factor 2, subunit 1 alpha)
- Cnbp (cellular nucleic acid binding protein)
- Pgm2l1 (phosphoglucomutase 2-like 1)
- Dtna (dystrobrevin alpha)
- Ppp3ca (protein phosphatase 3, catalytic subunit, alpha isoform)
- Snap23 (synaptosomal-associated protein 23)
- Fos (Fos proto-oncogene, AP-1 transcription factor subunit)
- Hoxd10 (homeobox D10)
- Calm1 (calmodulin 1)
- Nup153 (nucleoporin 153)
- Rpl4 (ribosomal protein L4)
- Ly6a (lymphocyte antigen 6 family member A)
- Inmt (indolethylamine N-methyltransferase)
- Ccdc50 (coiled-coil domain containing 50)
- 2310040G24Rik (RIKEN cDNA 2310040G24 gene)
- Pdcl3 (phosducin-like 3)
- Sppl2a (signal peptide peptidase like 2A)
- Ccl11 (C-C motif chemokine ligand 11)
- Selenot (selenoprotein T)
- Fkbp5 (FK506 binding protein 5)
- Kcnq5 (potassium voltage-gated channel, subfamily Q, member 5)
- Socs6 (suppressor of cytokine signaling 6)
- Bpnt2 (3'(2'), 5'-bisphosphate nucleotidase 2)
- Dram2 (DNA-damage regulated autophagy modulator 2)
- Pnrc1 (proline-rich nuclear receptor coactivator 1)
- Gm9892 (predicted gene 9892)
- Rhobtb1 (Rho-related BTB domain containing 1)
- Rhobtb3 (Rho-related BTB domain containing 3)
- Ybx3 (Y box protein 3)
- Hp (haptoglobin)
- Tmem38b (transmembrane protein 38B)
- Skp1 (S-phase kinase-associated protein 1)
- 2310065F04Rik (RIKEN cDNA 2310065F04 gene)
- Ccng1 (cyclin G1)
- Sar1b (secretion associated Ras related GTPase 1B)
- Tlcd4 (TLC domain containing 4)
- Xrcc4 (X-ray repair complementing 4)
- Strn3 (striatin, calmodulin binding protein 3)
- Smndc1 (survival motor neuron domain containing 1)
- Ubl3 (ubiquitin-like 3)
- Asb5 (ankyrin repeat and SOCs box-containing 5)
- Ebag9 (estrogen receptor-binding fragment-associated gene 9)
- Ccl6 (C-C motif chemokine ligand 6)
- Socs2 (suppressor of cytokine signaling 2)
- Lgr4 (leucine-rich repeat-containing G protein-coupled receptor 4)
- Eif3h (eukaryotic translation initiation factor 3, subunit H)
- Pkn2 (protein kinase N2)
- Tmod1 (tropomodulin 1)
- Nsmaf (neutral sphingomyelinase (N-SMase) activation associated factor)
- RP23-370A2.7
- Cdc42ep3 (CDC42 effector protein 3)
- Ube2q2 (ubiquitin-conjugating enzyme E2Q family member 2)
- Dkc1 (dyskeratosis congenita 1, dyskerin)
- Mob4 (MOB family member 4, phocein)
- Sap30 (Sin3A associated protein 30)
- Homer1 (homer scaffolding protein 1)
- Xbp1 (X-box binding protein 1)
- Mospd1 (motile sperm domain containing 1)
- Mbtps2 (membrane-bound transcription factor peptidase, site 2)
- Rbbp6 (retinoblastoma binding protein 6, ubiquitin ligase)
- Mak16 (MAK16 homolog)
- Bsg (basigin)
- Mex3c (mex3 RNA binding family member C)
- Ntmt2 (N-terminal Xaa-Pro-Lys N-methyltransferase 2)
- Pfdn1 (prefoldin 1)
- Mpst (mercaptopyruvate sulfurtransferase)
- Tiparp (TCDD-inducible poly(ADP-ribose) polymerase)
- Zfp386 (zinc finger protein 386 (Kruppel-like))
- Ptp4a2 (protein tyrosine phosphatase 4a2)
- Slc4a4 (solute carrier family 4 (anion exchanger), member 4)
- Acyp2 (acylphosphatase 2, muscle type)
- Trappc2b (trafficking protein particle complex 2B)
- Phf20l1 (PHD finger protein 20-like 1)
- Bnip3l (BCL2/adenovirus E1B interacting protein 3-like)
- Pura (purine rich element binding protein A)
- Rnf128 (ring finger protein 128)
- Lsm14a (LSM14A mRNA processing body assembly factor)
- Mylip (myosin regulatory light chain interacting protein)
- Hipk3 (homeodomain interacting protein kinase 3)
- Eef1b2 (eukaryotic translation elongation factor 1 beta 2)
- Esf1 (ESF1 nucleolar pre-rRNA processing protein homolog)
- Tmem170b (transmembrane protein 170B)
- Naa25 (N(alpha)-acetyltransferase 25, NatB auxiliary subunit)
- Gorab (golgin, RAB6-interacting)
- Rab5if (RAB5 interacting factor)
- Adgrl1 (adhesion G protein-coupled receptor L1)
- Clint1 (clathrin interactor 1)
- Thap12 (THAP domain containing 12)
- Rab10 (RAB10, member RAS oncogene family)
- Arid1b (AT-rich interaction domain 1B)
- Bbip1 (BBSome interacting protein 1)
- Zbtb35 (zinc finger and BTB domain containing 35)
- Smc6 (structural maintenance of chromosomes 6)
- Cebpd (CCAAT/enhancer binding protein delta)
- Myh4 (myosin, heavy polypeptide 4, skeletal muscle)
- Ergic2 (ERGIC and golgi 2)
- Msrb3 (methionine sulfoxide reductase B3)
- Mbd2 (methyl-CpG binding domain protein 2)
- Atf2 (activating transcription factor 2)
